SLC19A2
Homo sapiens, CM4AI KOLF21J CRISPRi Gene Perturbation Atlas, Harmonizome

Up-regulated genes (228):
ABCA4, ABCA6, ABCA9, ABHD1, AHSG, AJM1, AKNAD1, ALDH3B2, AMER3, ANXA13, ARSH, AVP, BIN2, BMP3, BMP5, BMX, BSND, BTBD16, C10orf67, C11orf97, C20orf204, C3orf49, CAMP, CATSPERD, CCDC166,
CCDC69, CCDC80, CCDC83, CCNI2, CD226, CD27, CD70, CDHR5, CDKN1C, CEMP1, CIST1, CLEC6A, CMPK2, CNDP1, CNTF, COX6A2, CPSF4L, CPZ, CRH, CRTAM, CSAG2, CSMD1, CYP26B1, DCTN4, DEFB1,
DHH, DMRT1, DQX1, DRD5, DUXB, EFNB3, EGFLAM, EMP3, EVA1C, FAM135A, FAM13A, FAM167A, FAM186B, FAM187B, FAM228A, FAM240B, FGF4, FLNB, FLT3LG, FNDC5, FPR1, FUT6, GATA6, GIPC3, GNAT3,
GNRH2, GOLGA6A, GP5, GPR137C, GPR52, GPRASP3, GPRC6A, GPX5, GREM1, GRM2, GSDMA, GTF2I, HAVCR1, HBB, HLF, HMGCS2, HRCT1, HSD3B7, HTD2, IFITM10, IFNE, IGSF23, IL17B, IL23R, IL37,
IL5RA, ITGAM, KCNE2, KLHL42, KLRF1, LDHC, LOC112267897, LOXL4, LTF, LY6G6D, LYLDT1, MAMLD1, MEIKIN, MEOX2, MEP1A, MGAT3, MISP, MMP20, MOS, MS4A5, MTNAP1, NDP, NLRP7, NOA1, NUDT15,
OAZ3, OR2B6, OR6J1, OSR2, PAG1, PAX3, PCDHB13, PCDHGA4, PDE7B, PEAK3, PGAP4, PGC, PHTF2, PIH1D2, PIWIL3, PKP1, PLIN1, PLVAP, PNPLA1, POTEJ, PPP1R14C, PROX2, PRSS41, PRSS51, PSG9,
PSKH2, PSORS1C1, PTGER3, PTGFR, PTP4A2, PTPN20, PVALEF, PVRIG, PWWP3A, RASD2, RAX, RBM6, RBP4, RFPL3, RFX6, RIMS3, RNPEPL1, RP1, RRAD, RSPH1, RSPO1, SACK1A, SCFD1, SEL1L2, SERINC4,
SERTM1, SGCG, SIGLEC9, SLC15A5, SLC17A3, SLC23A3, SLC24A5, SLC47A2, SLC5A1, SLITRK1, SMAD9, SPATA9, SPI1, SPMAP2L, STING1, STOX2, STX3, STX4, STX7, SUN3, SYTL4, SYTL5, TANGO2, TAS2R46, TBX1,
TBXA2R, TDRD10, TENT5D, TGM3, THSD1, TMEM61, TMIE, TMPPE, TNFRSF6B, TNN, TNNI1, TNPO2, TPPP, TPSD1, TSNAXIP1, TTLL13, TXLNB, UGT1A1, UGT1A8, ULBP2, USP17L7, UTS2, WDR93, WFDC13, XPNPEP2,
ZIC5, ZMYND15, ZNF45
